Experiment: SRF MUT MOUSE GSE1948 CREEDSID GENE 1396 DOWN
Species: Mus musculus (genes given as human orthologs)
Database: ChEA3 benchmark signatures
Content: genes that go down after a single transcription factor is knocked out, knocked down or overexpressed (GEO study)

Genes (348):
ACTA1, ACTA2, ACTB, ACTG1, ACTG2, ACTN1, ACTN4, ADRM1, AKR1A1, ALDH2, ANXA1, ANXA2, ANXA3, AP2M1, APEX1, APOE, APP, ARF1, ARPC3, ATOX1, ATP5F1C, ATP5F1E, ATP5MK, ATP5PF, ATP6V0C,
ATP6V0E1, BANF1, BASP1, BAX, BCAP31, BCAR1, BCL3, BDKRB1, BDNF, BEX1, BEX4, BMP4, BRK1, BSG, BTF3, BZW2, C12orf57, CALM1, CAPN2, CAPNS1, CAPZB, CCN2, CCT3, CD81, CD9,
CDC123, CDC26, CDC37, CDC42, CDK4, CDK9, CDKN1C, CFL1, CHMP2A, CHRAC1, CKAP4, CKB, CKS1B, CLDN4, CLIC1, CNBP, CNN2, COA3, COG6, COL18A1, COL4A1, COMMD6, COPS4, COPS9, CORO1C,
COX6C, COX7A2, COX7B, CRTAP, CSNK1G2, CSRP1, CSRP2, CST3, CSTB, CTSD, CTSL, CUEDC2, CYB5A, CYB5R3, CYBA, CYC1, DCTN2, DCTN3, DCTPP1, DDB1, DMTN, DSCAML1, DSTN, DYNLL1, EED,
EEF1B2, EEF2, EHMT2, EIF3K, ELAVL1, EMC8, EMP1, ERH, ESD, F11R, F2RL1, FCF1, FKBP4, FOLR1, GABARAP, GET3, GJA1, GLDC, GLMP, GLRX3, GNAI2, GNAS, GNB2, GNG5, GOLGA7,
GPX4, GRK6, GSN, GTF2A2, GTF2F2, H2AX, H3-3A, HBEGF, HCFC1R1, HIGD2A, HINT1, HK1, HMGB2, HMOX1, HNRNPA2B1, HNRNPD, HNRNPL, HOXD9, HSPA5, HSPE1, ID1, ID3, IER2, IFITM2, IGF2,
IGFBP2, IPO5, ITGB1, JAGN1, KLF5, KRT18, KRT19, KRT8, LAMTOR5, LAPTM4A, LEFTY1, LGALS1, LLGL2, LRRC59, LSM3, LSM7, LTBP4, MAD2L1, MAFK, MANF, MARCKSL1, MBD3, MDH2, MED28, MEST,
MFGE8, MICOS10, MKRN1, MPRIP, MRPL24, MRTO4, MYADM, MYL12A, MYL12B, MYO1C, NDUFA11, NDUFA7, NDUFA8, NDUFB5, NDUFB8, NDUFB9, NDUFV2, NEDD8, NF2, NHP2, NOCT, NOP56, NPM1, NPM3, NT5DC2,
NUTF2, PAWR, PCBP1, PFKL, PFN1, PGK1, PGLS, PHB2, PHLDA2, PHLDA3, PHLDB2, PIM1, PIM3, PIP5K1C, PKM, PLAT, PLIN2, PLP2, PMM1, PMP22, PNP, POMP, POU5F1, PPIB, PRDX6,
PRKCSH, PRMT1, PRNP, PSMA2, PSMA3, PSMA4, PSMA5, PSMA6, PSMA7, PSMB1, PSMB2, PSMB3, PSMB4, PSMB5, PSMB6, PSMB7, PSMD14, PSMD8, PSME3, PTPRF, PUS1, RABAC1, RAC1, RAD21, RALY,
RAN, RANBP1, RBBP4, RBBP7, RBM3, RBMS1, RENBP, RNASEH2C, RNPS1, RPA1, RPL10A, RPL13A, RPL22L1, RPL23A, RPL36, RPL39L, RPL7, RPS10, RPS25, S100A10, S100A11, S100A13, S100A6, SARNP, SARS1,
SAT1, SEC13, SEC61G, SEM1, SENP3, SERPINH1, SET, SF3B5, SGIP1, SIDT2, SKP1, SLC25A4, SLC2A1, SLC7A7, SNRNP25, SNRPD1, SNRPD2, SNRPD3, SNRPE, SNRPG, SNU13, SOX11, SPARC, SPP1, SRM,
SRP14, SSR2, SSTR3, STIP1, SUCLG1, SUGT1, SUMO3, SWI5, SYNGR1, SYT8, TAGLN, TBCA, TCEAL9, TESK1, TIMM23, TKT, TMED2, TMEM160, TMOD3, TMSB10, TMSB4X, TOMM20, TOMM5, TPI1, TPM4,
TSC22D1, TUBA1A, U2AF1, UBE2N, UBE2R2, UBE2S, UBL3, UQCC2, UQCR10, UQCR11, UQCRB, UQCRC2, UQCRQ, USP7, UTF1, VPS28, VPS29, WDR1, WLS, XPO7, YBX3, YWHAZ, ZNRF4
